Organism: Homo sapiens
Source: Enrichr library LINCS L1000 Chem Pert
Set type: genes differentially expressed after treatment with a drug or compound
Resource: https://clue.io/

Up-regulated or higher (101):
- P2RY14 (purinergic receptor P2Y14)
- CAPZA2 (capping actin protein of muscle Z-line subunit alpha 2)
- IL13RA1 (interleukin 13 receptor subunit alpha 1)
- IDH3A (isocitrate dehydrogenase (NAD(+)) 3 catalytic subunit alpha)
- ADARB1 (adenosine deaminase RNA specific B1)
- XPNPEP1 (X-prolyl aminopeptidase 1)
- HIGD2A (HIG1 hypoxia inducible domain family member 2A)
- NEU2 (neuraminidase 2)
- PROM1 (prominin 1)
- ANP32A (acidic nuclear phosphoprotein 32 family member A)
- SESN1 (sestrin 1)
- PREPL (prolyl endopeptidase like)
- CPNE6 (copine 6)
- EPS15 (epidermal growth factor receptor pathway substrate 15)
- ADRA2C (adrenoceptor alpha 2C)
- CA12 (carbonic anhydrase 12)
- ATF4 (activating transcription factor 4)
- DICER1 (dicer 1, ribonuclease III)
- CHML (CHM like Rab escort protein)
- CCND3 (cyclin D3)
- ACAA2 (acetyl-CoA acyltransferase 2)
- CDC5L (cell division cycle 5 like)
- ARL4C (ARF like GTPase 4C)
- TAF4 (TATA-box binding protein associated factor 4)
- FBXL12 (F-box and leucine rich repeat protein 12)
- TGM3 (transglutaminase 3)
- ENSA (endosulfine alpha)
- BCKDK (branched chain keto acid dehydrogenase kinase)
- NBR1 (NBR1 autophagy cargo receptor)
- ECH1 (enoyl-CoA hydratase 1)
- MTMR7 (myotubularin related protein 7)
- AK5 (adenylate kinase 5)
- GOLGA1 (golgin A1)
- NCR3 (natural cytotoxicity triggering receptor 3)
- RAD50 (RAD50 double strand break repair protein)
- GULP1 (GULP PTB domain containing engulfment adaptor 1)
- CALM3 (calmodulin 3)
- CAPN10 (calpain 10)
- C5 (complement C5)
- GLP2R (glucagon like peptide 2 receptor)
- DNAI2 (dynein axonemal intermediate chain 2)
- SLC27A3 (solute carrier family 27 member 3)
- PKP3 (plakophilin 3)
- ANXA2P1 (annexin A2 pseudogene 1)
- AGRN (agrin)
- TRPM3 (transient receptor potential cation channel subfamily M member 3)
- ADCYAP1 (adenylate cyclase activating polypeptide 1)
- CFH (complement factor H)
- HSP90B1 (heat shock protein 90 beta family member 1)
- KRT4 (keratin 4)
- OLFML2B (olfactomedin like 2B)
- DHPS (deoxyhypusine synthase)
- P2RY2 (purinergic receptor P2Y2)
- CCDC22 (CCC complex scaffolding subunit CCDC22)
- ATP6V1E1 (ATPase H+ transporting V1 subunit E1)
- EFNA5 (ephrin A5)
- CRBN (cereblon)
- GCNT2 (glucosaminyl (N-acetyl) transferase 2 (I blood group))
- CBLB (Cbl proto-oncogene B)
- INF2 (inverted formin 2)
- HIGD1B (HIG1 hypoxia inducible domain family member 1B)
- HSPH1 (heat shock protein family H (Hsp110) member 1)
- EPOR (erythropoietin receptor)
- TAF1A (TATA-box binding protein associated factor, RNA polymerase I subunit A)
- PGRMC1 (progesterone receptor membrane component 1)
- DEXI (Dexi homolog)
- TCF12 (transcription factor 12)
- EBF2 (EBF transcription factor 2)
- FOSL2 (FOS like 2, AP-1 transcription factor subunit)
- HLTF (helicase like transcription factor)
- EIF2S1 (eukaryotic translation initiation factor 2 subunit alpha)
- PTK2B (protein tyrosine kinase 2 beta)
- MAN2B1 (mannosidase alpha class 2B member 1)
- DPM2 (dolichyl-phosphate mannosyltransferase subunit 2, regulatory)
- MELK (maternal embryonic leucine zipper kinase)
- CCNC (cyclin C)
- LDB3 (LIM domain binding 3)
- TRIM13 (tripartite motif containing 13)
- AMT (aminomethyltransferase)
- HCG26 (HLA complex group 26)
- MAP2K2 (mitogen-activated protein kinase kinase 2)
- FOS (Fos proto-oncogene, AP-1 transcription factor subunit)
- BCL6 (BCL6 transcription repressor)
- BCL10 (BCL10 immune signaling adaptor)
- ERG (ETS transcription factor ERG)
- ARHGEF3 (Rho guanine nucleotide exchange factor 3)
- EID1 (EP300 interacting inhibitor of differentiation 1)
- VAMP2 (vesicle associated membrane protein 2)
- HBB (hemoglobin subunit beta)
- GLUL (glutamate-ammonia ligase)
- ARHGEF6 (Rac/Cdc42 guanine nucleotide exchange factor 6)
- CASQ2 (calsequestrin 2)
- DSG2 (desmoglein 2)
- CCL25 (C-C motif chemokine ligand 25)
- AVP (arginine vasopressin)
- NOSIP (nitric oxide synthase interacting protein)
- HSPG2 (heparan sulfate proteoglycan 2)
- AMZ2 (archaelysin family metallopeptidase 2)
- CLU (clusterin)
- DNAH17 (dynein axonemal heavy chain 17)
- ITGB3 (integrin subunit beta 3)

Down-regulated or lower (118):
BMAL1, CLDN9, GM2A, OXCT1, DHX16, AURKA, GFPT1, EGFR, TIMM9, PIK3R4, ATP5MJ, EXOSC4, XBP1, CMAS, ATG12, CD44, NPRL3, MBNL1, BRD4, CDC14B, NALF1, DDR1, AMACR, FAM153A, GZMK,
ACRV1, ABCC8, GPATCH3, ASAP2, BAIAP2, HDAC6, WASHC4, CA4, CEP164, FADS1, ITGB5, IREB2, DEGS1, EXOSC2, CRYZ, PPP1R17, BICD2, AQP1, PLEKHH3, NHLRC2, EIF4G1, ARHGAP35, H2AC8, COPS8, HROB,
FXYD6, KIF18B, DENND1C, SMYD3, CTAG2, CD47, LSR, CREBL2, PSME2, DAXX, SH3BP5, COPS7B, SMNDC1, CALU, HAMP, NR3C1, ATXN7L1, CLPP, IGF2R, FAM149B1, ELF4, PPP6R1, PAGR1, KCNA6, ABCC6,
LINC01565, GABRR2, CHN2, BHLHE40, ATP5PD, EFNA4, STAT5B, CACNB1, BAD, ARMCX6, CTTN, CDC27, DCAF8, BTN3A1, CAMSAP2, SOS2, HFE, GATA1, CALM1, RPN1, CLPTM1, IPO13, FFAR2, PCM1, CD84,
COL5A1, EPAS1, ARID4B, CNOT7, ARF1, BAHCC1, ADM, CYTH1, DNAJC16, ASB1, H3C11, TDRD3, EFCAB11, AFF3, CPNE6, ADAMTS7, TFDP1, EPB41L1

Gene set: CPC014 HCC515 6H-BRD-A20697603-10.0
